Organism: Homo sapiens
Source: Harmonizome dataset Tahoe Therapeutics Tahoe 100M Perturbation Atlas
Set type: drug perturbation
Association: gene-drug perturbation associations by differential expression of gene following drug perturbation
Measurement: gene expression by RNA-seq

Increased expression (100):
MACC1, VMP1, RUNX1, RALGAPA2, PTBP3, ZNF292, SNTB1, VCL, ARHGEF12, FNDC3B, TOP2A, ADAM10, LCN2, IFNGR1, CDC42BPA, STK24, FTH1, ANXA1, UBR2, MBOAT2, SIPA1L1, DSPP, NFAT5, EREG, B4GALT5,
EPS8, GBE1, PDZD8, UBE2K, MAP3K1, SPIDR, PCCA, NR6A1, ETV6, DIAPH3, FHIP1A, YAP1, TNFRSF21, MAN1A1, EGLN1, KTN1, UACA, CMPK1, PPP1CB, TBC1D5, ARHGAP5, CCNL1, CCDC14, SSH2, HELZ,
FHIT, GIGYF2, DENND4C, MATR3, ERBIN, TBPL1, SAMD12, TJP1, SCAPER, PCM1, PDK3, YBX3, SIPA1L2, RTN4, LIMA1, TBK1, CXCL8, CENPF, RPL12, TAS2R14, TBL1XR1, RASSF6, CAMTA1, SAA2-SAA4, PELI1,
PDS5B, WWOX, USP24, RRM2, KIF5B, TPX2, UBAC2, BRCA1, TXNRD1, HS2ST1, RIPK2, BCLAF1, PACSIN2, DSTN, THOC2, TRIO, IL6ST, GPHN, BBX, ANLN, PTP4A2, CLASP1, WDFY3, PTEN, KMT2C

Decreased expression (100):
TPT1, NDRG1, EPSTI1, HSP90B1, RNF213, EGR1, SCD, HLA-B, INTS6, DSCAM, SQSTM1, GAPDH, TXNIP, AHI1, PKM, GOLGB1, LYZ, MBNL2, HSPA5, N4BP2L2, ANXA2, PTMA, P4HB, RAB7A, RRBP1,
ZMYND8, PABPC1, CALR, LMO7, MORF4L2, PGK1, HDLBP, SREBF2, TMC5, MUC20, HM13, SEC31A, GNAS, UGDH, RIGI, ZKSCAN1, BTBD9, SDC4, MPHOSPH8, IRF1, MCU, RPL19, GCLC, H1-0, RBM39,
TNFRSF10B, HLA-C, IFI27, PCK1, DNAJC15, ERO1A, AHNAK, RPL34, MX2, EIF1, KIAA1217, SEMA4B, HCN1, AP3B1, ARL6IP1, FNDC3A, ATP1B1, COPB2, WSB1, ERN1, RPL35A, EIF2AK3, MLPH, S100A6, ANKHD1,
RPL7L1, TFRC, STAT3, C6orf132, SPAG9, EZR, FDPS, STAU1, IFI6, AGR2, ATP2C2, TUT7, DHRS3, COPB1, PRRC2C, DDIT3, GCC2, SMIM14, TMSB10, ZSWIM6, VDAC1, SBNO1, SRRM2, GNPDA1, B2M

Gene list: Erlotinib_COLO 205
Erlotinib perturbation in COLO 205 cell line (Tahoe Therapeutics)
